# Insoluble Proteins Enriched In Striatum Of 8 Wk R6/2 Mice Vs WT PMID29166617

Organism: Mus musculus
Source: Enrichr library HDSigDB Mouse 2021
Set type: gene signatures collected for Huntington's disease research
Resource: https://www.hdinhd.org/

Genes (22):
Aifm1, Atp2b4, Brd2, Bud13, Col6a2, Cpne6, Cstf3, Cul5, Jakmip3, Lyst, Mal2, Mars1, Mecp2, Mras, Ncam1, Phf6, Ppfia1, Rps18, Snrnp200, Sugp2, Tmem43, Tra2a

Study: PMID:29166617
